Set: Allantoin_LS 180
Species: Homo sapiens
Database: Harmonizome dataset Tahoe Therapeutics Tahoe 100M Perturbation Atlas
Description: Allantoin perturbation in LS 180 cell line (Tahoe Therapeutics)
Set type: drug perturbation
Association: gene-drug perturbation associations by differential expression of gene following drug perturbation
Measurement: gene expression by RNA-seq

Increased expression (100):
- GAPDH (glyceraldehyde-3-phosphate dehydrogenase)
- FTH1 (ferritin heavy chain 1)
- FAT1 (FAT atypical cadherin 1)
- ONECUT3 (one cut homeobox 3)
- MYO1E (myosin IE)
- SLC12A2 (solute carrier family 12 member 2)
- HSP90AA1 (heat shock protein 90 alpha family class A member 1)
- CEMIP (cell migration inducing hyaluronidase 1)
- RPS6 (ribosomal protein S6)
- PKM (pyruvate kinase M1/2)
- SPTBN1 (spectrin beta, non-erythrocytic 1)
- LOC112694756 (uncharaterized LOC112694756)
- MUC5B (mucin 5B, oligomeric mucus/gel-forming)
- CD55 (CD55 molecule (Cromer blood group))
- HSPA8 (heat shock protein family A (Hsp70) member 8)
- H1-0 (H1.0 linker histone)
- PTMA (prothymosin alpha)
- SLC2A1 (solute carrier family 2 member 1)
- MUC13 (mucin 13, cell surface associated)
- CEACAM5 (CEA cell adhesion molecule 5)
- PHLDA1 (pleckstrin homology like domain family A member 1)
- LOC102724023 (glutamine amidotransferase class 1 domain containing 3B)
- AHNAK (AHNAK nucleoprotein)
- EXT1 (exostosin glycosyltransferase 1)
- EEF1A1 (eukaryotic translation elongation factor 1 alpha 1)
- EGFR (epidermal growth factor receptor)
- MYH9 (myosin heavy chain 9)
- SOX9 (SRY-box transcription factor 9)
- TNS4 (tensin 4)
- PITPNC1 (phosphatidylinositol transfer protein cytoplasmic 1)
- NR4A1 (nuclear receptor subfamily 4 group A member 1)
- SPTAN1 (spectrin alpha, non-erythrocytic 1)
- VEGFA (vascular endothelial growth factor A)
- EEF1G (eukaryotic translation elongation factor 1 gamma)
- ACTN4 (actinin alpha 4)
- MT2A (metallothionein 2A)
- RPLP1 (ribosomal protein lateral stalk subunit P1)
- LMO7 (LIM domain 7)
- KLF5 (KLF transcription factor 5)
- MBNL1 (muscleblind like splicing regulator 1)
- TSC22D1 (TSC22 domain family member 1)
- ACTG1 (actin gamma 1)
- VCL (vinculin)
- RPS12 (ribosomal protein S12)
- MED13 (mediator complex subunit 13)
- RPS2 (ribosomal protein S2)
- CENPF (centromere protein F)
- TBC1D8 (TBC1 domain family member 8)
- MPRIP (myosin phosphatase Rho interacting protein)
- KRT8 (keratin 8)
- GPRC5A (G protein-coupled receptor class C group 5 member A)
- FLNA (filamin A)
- GAREM1 (GRB2 associated regulator of MAPK1 subtype 1)
- EEF2 (eukaryotic translation elongation factor 2)
- ITGB4 (integrin subunit beta 4)
- APLP2 (amyloid beta precursor like protein 2)
- HSPG2 (heparan sulfate proteoglycan 2)
- LDHA (lactate dehydrogenase A)
- LGR4 (leucine rich repeat containing G protein-coupled receptor 4)
- NFAT5 (nuclear factor of activated T cells 5)
- SERPINB1 (serpin family B member 1)
- TNFRSF21 (TNF receptor superfamily member 21)
- PPP3CA (protein phosphatase 3 catalytic subunit alpha)
- TXNIP (thioredoxin interacting protein)
- CEMIP2 (cell migration inducing hyaluronidase 2)
- TPM4 (tropomyosin 4)
- B4GALNT3 (beta-1,4-N-acetyl-galactosaminyltransferase 3)
- CMIP (c-Maf inducing protein)
- S100A10 (S100 calcium binding protein A10)
- MT1E (metallothionein 1E)
- HNRNPA2B1 (heterogeneous nuclear ribonucleoprotein A2/B1)
- ST3GAL1 (ST3 beta-galactoside alpha-2,3-sialyltransferase 1)
- EPHA2 (EPH receptor A2)
- TUBB4B (tubulin beta 4B class IVb)
- MYH14 (myosin heavy chain 14)
- NKD1 (NKD inhibitor of Wnt signaling pathway 1)
- POTEF (POTE ankyrin domain family member F)
- DSPP (dentin sialophosphoprotein)
- SQSTM1 (sequestosome 1)
- SVIL (supervillin)
- SEPTIN9 (septin 9)
- DYNC1H1 (dynein cytoplasmic 1 heavy chain 1)
- PPARD (peroxisome proliferator activated receptor delta)
- HIVEP2 (HIVEP zinc finger 2)
- AREG (amphiregulin)
- CTNNB1 (catenin beta 1)
- PDLIM5 (PDZ and LIM domain 5)
- CRIM1 (cysteine rich transmembrane BMP regulator 1)
- EZR (ezrin)
- ENO1 (enolase 1)
- FHIT (fragile histidine triad diadenosine triphosphatase)
- ERRFI1 (ERBB receptor feedback inhibitor 1)
- RAB10 (RAB10, member RAS oncogene family)
- EGR1 (early growth response 1)
- PDZD8 (PDZ domain containing 8)
- RPS27 (ribosomal protein S27)
- APP (amyloid beta precursor protein)
- PRG2 (proteoglycan 2, pro eosinophil major basic protein)
- WNK1 (WNK lysine deficient protein kinase 1)
- RPS26 (ribosomal protein S26)

Decreased expression (100):
NPSR1, GPHN, NALF1, GOLGA4, HSP90B1, HSPA5, SLC7A11, GCC2, MDM2, MON2, GFPT1, BIRC6, ZFAND3, MBNL2, FBXW7, BCAT1, P4HA1, PPARG, BTBD9, HSD17B12, NCOR1, SEC31A, SBF2, PABPC1, CANX,
APBB2, PIGR, ESYT2, AKAP9, RNF145, CASK, AP3B1, NFIA, IARS1, MED13L, RBPJ, SCD, FAM13A, PCCA, TTC3, CCNY, EPCAM, UBA6, SLC35A3, ZMYM2, CD46, ZCCHC7, ITGA6, INSIG1, DERA,
FNDC3A, MTHFD1L, PCDHB16, CDC42BPA, ASCC3, ITFG1, NBAS, PIP5K1B, BAZ2B, AGR2, DLG1, OGA, GRIN2B, SCFD1, FNBP1L, SEC24D, COG5, LIMS1, RAB1A, EHBP1, USP34, MLEC, KLF3, LRBA, MMAB,
GREB1L, EXOC1, CSDE1, TMSB10, BRWD1, TMF1, ANKRD17, GSK3B, NPM1, RAB6A, DSCAM, HMGCS1, IBTK, SETD5, CDK13, S100A6, CD2AP, TMEM131, EPB41, PTPRK, SENP6, MMP12, FUT8, XPOT, FNDC3B
